Organism: Homo sapiens
Source: Harmonizome dataset CMAP Signatures of Differentially Expressed Genes for Small Molecules
Set type: small molecule perturbation
Association: gene-small molecule associations by differential expression of gene following small molecule perturbation
Measurement: gene expression by microarray

Increased expression (98):
- ACAP1 (ArfGAP with coiled-coil, ankyrin repeat and PH domains 1)
- ARF3 (ARF GTPase 3)
- ARNT (aryl hydrocarbon receptor nuclear translocator)
- ARPP19 (cAMP regulated phosphoprotein 19)
- ATP6V0E1 (ATPase H+ transporting V0 subunit e1)
- ATRX (ATRX chromatin remodeler)
- AXIN1 (axin 1)
- BMP7 (bone morphogenetic protein 7)
- BUB1 (BUB1 mitotic checkpoint serine/threonine kinase)
- C11orf24 (chromosome 11 open reading frame 24)
- CARD9 (caspase recruitment domain family member 9)
- CDC73 (cell division cycle 73)
- CHAF1B (chromatin assembly factor 1 subunit B)
- CISD1 (CDGSH iron sulfur domain 1)
- COPS8 (COP9 signalosome subunit 8)
- COX5B (cytochrome c oxidase subunit 5B)
- CPOX (coproporphyrinogen oxidase)
- CTNNB1 (catenin beta 1)
- CYB5R3 (cytochrome b5 reductase 3)
- DHCR24 (24-dehydrocholesterol reductase)
- DHX9 (DExH-box helicase 9)
- DLAT (dihydrolipoamide S-acetyltransferase)
- DNAJC10 (DnaJ heat shock protein family (Hsp40) member C10)
- DUSP3 (dual specificity phosphatase 3)
- EDC3 (enhancer of mRNA decapping 3)
- EEF1D (eukaryotic translation elongation factor 1 delta)
- EGFR (epidermal growth factor receptor)
- EIF3A (eukaryotic translation initiation factor 3 subunit A)
- ELF4 (E74 like ETS transcription factor 4)
- ENSA (endosulfine alpha)
- EPB41L3 (erythrocyte membrane protein band 4.1 like 3)
- EPRS1 (glutamyl-prolyl-tRNA synthetase 1)
- EPS15 (epidermal growth factor receptor pathway substrate 15)
- ETV5 (ETS variant transcription factor 5)
- FAM89B (family with sequence similarity 89 member B)
- FBXO46 (F-box protein 46)
- FEM1B (fem-1 homolog B)
- FIP1L1 (factor interacting with PAPOLA and CPSF1)
- FLNB (filamin B)
- GMPPB (GDP-mannose pyrophosphorylase B)
- HMG20B (high mobility group 20B)
- IQGAP1 (IQ motif containing GTPase activating protein 1)
- ITGA4 (integrin subunit alpha 4)
- JOSD1 (Josephin domain containing 1)
- KCNS1 (potassium voltage-gated channel modifier subfamily S member 1)
- KIDINS220 (kinase D interacting substrate 220)
- KLHDC10 (kelch domain containing 10)
- LMNB1 (lamin B1)
- MAP3K7 (mitogen-activated protein kinase kinase kinase 7)
- MBD4 (methyl-CpG binding domain 4, DNA glycosylase)
- MCL1 (MCL1 apoptosis regulator, BCL2 family member)
- MED20 (mediator complex subunit 20)
- MGA (MAX dimerization protein MGA)
- MPPE1 (metallophosphoesterase 1)
- MRPL33 (mitochondrial ribosomal protein L33)
- MYC (MYC proto-oncogene, bHLH transcription factor)
- NBR1 (NBR1 autophagy cargo receptor)
- NDEL1 (nudE neurodevelopment protein 1 like 1)
- NIPBL (NIPBL cohesin loading factor)
- NUP188 (nucleoporin 188)
- PAPOLA (poly(A) polymerase alpha)
- PHF3 (PHD finger protein 3)
- PHIP (PHIP subunit of CUL4-Ring ligase complex)
- PIK3IP1 (phosphoinositide-3-kinase interacting protein 1)
- PPME1 (protein phosphatase methylesterase 1)
- PPP1CB (protein phosphatase 1 catalytic subunit beta)
- PRELID3B (PRELI domain containing 3B)
- PTPN11 (protein tyrosine phosphatase non-receptor type 11)
- RETREG2 (reticulophagy regulator family member 2)
- RFC1 (replication factor C subunit 1)
- RPL14 (ribosomal protein L14)
- RPL27A (ribosomal protein L27a)
- RPL38 (ribosomal protein L38)
- RPLP2 (ribosomal protein lateral stalk subunit P2)
- RPS11 (ribosomal protein S11)
- RPS2 (ribosomal protein S2)
- RYK (receptor like tyrosine kinase)
- SCD (stearoyl-CoA desaturase)
- SEC23IP (SEC23 interacting protein)
- SH2B2 (SH2B adaptor protein 2)
- SNAP23 (synaptosome associated protein 23)
- SNIP1 (Smad nuclear interacting protein 1)
- SPART (spartin)
- SPDL1 (spindle apparatus coiled-coil protein 1)
- STYXL1 (serine/threonine/tyrosine interacting like 1)
- TBC1D5 (TBC1 domain family member 5)
- TCF3 (transcription factor 3)
- TCTN2 (tectonic family member 2)
- TIPIN (TIMELESS interacting protein)
- TM9SF1 (transmembrane 9 superfamily member 1)
- TMEM168 (transmembrane protein 168)
- USPL1 (ubiquitin specific peptidase like 1)
- VPS13D (vacuolar protein sorting 13 homolog D)
- VPS52 (VPS52 subunit of GARP complex)
- WDR48 (WD repeat domain 48)
- WTAP (WT1 associated protein)
- YTHDF3 (YTH N6-methyladenosine RNA binding protein F3)
- ZNF200 (zinc finger protein 200)

Decreased expression (98):
- ABL1 (ABL proto-oncogene 1, non-receptor tyrosine kinase)
- ACP6 (acid phosphatase 6, lysophosphatidic)
- ACVR2B (activin A receptor type 2B)
- APOC4 (apolipoprotein C4)
- ARMC6 (armadillo repeat containing 6)
- ASB13 (ankyrin repeat and SOCS box containing 13)
- ASH1L (ASH1 like histone lysine methyltransferase)
- ATG2A (autophagy related 2A)
- AUNIP (aurora kinase A and ninein interacting protein)
- BBOF1 (basal body orientation factor 1)
- CARD8 (caspase recruitment domain family member 8)
- CBFA2T3 (CBFA2/RUNX1 partner transcriptional co-repressor 3)
- CCNP (cyclin P)
- CD5 (CD5 molecule)
- CD83 (CD83 molecule)
- CEACAM4 (CEA cell adhesion molecule 4)
- CEP170B (centrosomal protein 170B)
- CER1 (cerberus 1, DAN family BMP antagonist)
- CHST4 (carbohydrate sulfotransferase 4)
- CRTAC1 (cartilage acidic protein 1)
- DDIT3 (DNA damage inducible transcript 3)
- DFFB (DNA fragmentation factor subunit beta)
- DNAAF2 (dynein axonemal assembly factor 2)
- DNAJA4 (DnaJ heat shock protein family (Hsp40) member A4)
- DOCK1 (dedicator of cytokinesis 1)
- DYNC1LI1 (dynein cytoplasmic 1 light intermediate chain 1)
- EGLN1 (egl-9 family hypoxia inducible factor 1)
- EGLN2 (egl-9 family hypoxia inducible factor 2)
- GDI1 (GDP dissociation inhibitor 1)
- GPRC5D (G protein-coupled receptor class C group 5 member D)
- GPX2 (glutathione peroxidase 2)
- GRINA (glutamate ionotropic receptor NMDA type subunit associated protein 1)
- H2AC25 (H2A clustered histone 25)
- HEBP1 (heme binding protein 1)
- IFT20 (intraflagellar transport 20)
- INO80D (INO80 complex subunit D)
- LIMD2 (LIM domain containing 2)
- LINC00312 (long independently transcribed non-coding RNA 312)
- LRIG2 (leucine rich repeats and immunoglobulin like domains 2)
- LRP3 (LDL receptor related protein 3)
- LSP1 (lymphocyte specific protein 1)
- MC1R (melanocortin 1 receptor)
- MPP3 (MAGUK p55 scaffold protein 3)
- MPV17 (mitochondrial inner membrane protein MPV17)
- MYO9A (myosin IXA)
- NAA16 (N-alpha-acetyltransferase 16, NatA auxiliary subunit)
- NAGPA (N-acetylglucosamine-1-phosphodiester alpha-N-acetylglucosaminidase)
- NBEAL2 (neurobeachin like 2)
- NEU1 (neuraminidase 1)
- NFU1 (NFU1 iron-sulfur cluster scaffold)
- NIP7 (nucleolar pre-rRNA processing protein NIP7)
- OR1D2 (olfactory receptor family 1 subfamily D member 2)
- OTUD3 (OTU deubiquitinase 3)
- P2RX4 (purinergic receptor P2X 4)
- PADI1 (peptidyl arginine deiminase 1)
- PGC (progastricsin)
- PIP5K1C (phosphatidylinositol-4-phosphate 5-kinase type 1 gamma)
- PMVK (phosphomevalonate kinase)
- POTEKP (POTE ankyrin domain family member K, pseudogene)
- PPCS (phosphopantothenoylcysteine synthetase)
- QTRT1 (queuine tRNA-ribosyltransferase catalytic subunit 1)
- RABL6 (RAB, member RAS oncogene family like 6)
- RAD9A (RAD9 checkpoint clamp component A)
- RAMP3 (receptor activity modifying protein 3)
- RPUSD2 (RNA pseudouridine synthase domain containing 2)
- S100A9 (S100 calcium binding protein A9)
- SALL2 (spalt like transcription factor 2)
- SAR1B (secretion associated Ras related GTPase 1B)
- SEMA4D (semaphorin 4D)
- SLC12A7 (solute carrier family 12 member 7)
- SLC25A40 (solute carrier family 25 member 40)
- SLC66A3 (solute carrier family 66 member 3)
- SNTA1 (syntrophin alpha 1)
- SOD3 (superoxide dismutase 3)
- SPRING1 (SREBF pathway regulator in golgi 1)
- ST3GAL5 (ST3 beta-galactoside alpha-2,3-sialyltransferase 5)
- SULT1B1 (sulfotransferase family 1B member 1)
- SUV39H1 (SUV39H1 histone lysine methyltransferase)
- SYT13 (synaptotagmin 13)
- TAF5L (TATA-box binding protein associated factor 5 like)
- TAF6 (TATA-box binding protein associated factor 6)
- TAOK1 (TAO kinase 1)
- TENT5A (terminal nucleotidyltransferase 5A)
- TERT (telomerase reverse transcriptase)
- TET3 (tet methylcytosine dioxygenase 3)
- TFAP4 (transcription factor AP-4)
- TFPT (TCF3 fusion partner)
- TMEM186 (transmembrane protein 186)
- TMEM223 (transmembrane protein 223)
- TNFRSF12A (TNF receptor superfamily member 12A)
- TSHB (thyroid stimulating hormone subunit beta)
- TYK2 (tyrosine kinase 2)
- UBA5 (ubiquitin like modifier activating enzyme 5)
- WBP2 (WW domain binding protein 2)
- YIF1B (Yip1 interacting factor homolog B, membrane trafficking protein)
- ZNF510 (zinc finger protein 510)
- ZNF8 (zinc finger protein 8)
- ZSCAN9 (zinc finger and SCAN domain containing 9)

Gene list: estradiol-782
